Organism: Homo sapiens
Source: Harmonizome dataset Tahoe Therapeutics Tahoe 100M Perturbation Atlas
Set type: drug perturbation
Association: gene-drug perturbation associations by differential expression of gene following drug perturbation
Measurement: gene expression by RNA-seq

Increased expression (100):
FTH1 PRRC2C AHR PLOD2 HSP90AB1 GBE1 ACBD3 TXNIP HIF1A SEC23A SMOX CENPF GOLGA4 NAMPT KMT2C RPS12 FNDC3B OSMR SPTBN1 RTN4 TXNRD1 ITGA2 DOCK5 WDR26 P4HA1
SLTM PPFIBP1 SRRM2 AKAP9 KMT2E FBXL5 CD109 NPM1 NEK7 NUP58 TOP2A ZNF292 RUNX2 FBXO32 MKI67 MYH9 P4HB GOLPH3 VEGFA AVL9 UGCG OGA CTNNB1 ETNK1 SREK1
HIPK2 IL6ST ABCA1 ITGB5 UBA6 SFXN1 NRIP1 MNAT1 CDC73 TMEM156 NRP1 SOS1 ENO1 GPCPD1 ETV6 LCOR CAB39 CD44 MAPKAPK2 NPC1 TMF1 BNIP3 SLC2A1 FAM13A HDGF
TPR HILPDA PLIN2 TPM3 MAP3K9 PTBP3 PNISR RNASEH2A CSDE1 SRSF11 RB1CC1 DCBLD2 LRBA PRPF8 VMP1 EYA1 SUCO PLPP6 HUWE1 COPA RNF145 RPS2 SPRED1 PHLDA1 ANGPTL4

Decreased expression (100):
- GAPDH (glyceraldehyde-3-phosphate dehydrogenase)
- NRG1 (neuregulin 1)
- HSPA5 (heat shock protein family A (Hsp70) member 5)
- CXCL8 (C-X-C motif chemokine ligand 8)
- FN1 (fibronectin 1)
- CYP1B1 (cytochrome P450 family 1 subfamily B member 1)
- HLA-B (major histocompatibility complex, class I, B)
- CANX (calnexin)
- HSP90B1 (heat shock protein 90 beta family member 1)
- TPT1 (tumor protein, translationally-controlled 1)
- PTMA (prothymosin alpha)
- TMSB4X (thymosin beta 4 X-linked)
- RPL35A (ribosomal protein L35a)
- INTS6 (integrator complex subunit 6)
- IER3 (immediate early response 3)
- S100A10 (S100 calcium binding protein A10)
- ACTG1 (actin gamma 1)
- HMGA2 (high mobility group AT-hook 2)
- ASPH (aspartate beta-hydroxylase)
- ZSWIM6 (zinc finger SWIM-type containing 6)
- AHNAK (AHNAK nucleoprotein)
- H1-0 (H1.0 linker histone)
- UBC (ubiquitin C)
- AEBP2 (AE binding protein 2)
- VCL (vinculin)
- TMSB10 (thymosin beta 10)
- SQSTM1 (sequestosome 1)
- SLC5A3 (solute carrier family 5 member 3)
- HNRNPA2B1 (heterogeneous nuclear ribonucleoprotein A2/B1)
- PTGS2 (prostaglandin-endoperoxide synthase 2)
- RPL34 (ribosomal protein L34)
- TFPI2 (tissue factor pathway inhibitor 2)
- ATP1B1 (ATPase Na+/K+ transporting subunit beta 1)
- RPS21 (ribosomal protein S21)
- DDX5 (DEAD-box helicase 5)
- RAI14 (retinoic acid induced 14)
- RPS24 (ribosomal protein S24)
- TM4SF1 (transmembrane 4 L six family member 1)
- KCNMA1 (potassium calcium-activated channel subfamily M alpha 1)
- LIMCH1 (LIM and calponin homology domains 1)
- FBXO11 (F-box protein 11)
- MARCKS (myristoylated alanine rich protein kinase C substrate)
- ATP2B1 (ATPase plasma membrane Ca2+ transporting 1)
- PALLD (palladin, cytoskeletal associated protein)
- CHCHD2 (coiled-coil-helix-coiled-coil-helix domain containing 2)
- RPL38 (ribosomal protein L38)
- IGFBP3 (insulin like growth factor binding protein 3)
- HNRNPH1 (heterogeneous nuclear ribonucleoprotein H1)
- RPS11 (ribosomal protein S11)
- RPLP1 (ribosomal protein lateral stalk subunit P1)
- RPS19 (ribosomal protein S19)
- ZC3HAV1 (zinc finger CCCH-type containing, antiviral 1)
- FTL (ferritin light chain)
- CD55 (CD55 molecule (Cromer blood group))
- LRRC23 (leucine rich repeat containing 23)
- EIF1 (eukaryotic translation initiation factor 1)
- PABPC1 (poly(A) binding protein cytoplasmic 1)
- RPS6 (ribosomal protein S6)
- SERPINE2 (serpin family E member 2)
- LY6E (lymphocyte antigen 6 family member E)
- SEMA4A (semaphorin 4A)
- DNAH5 (dynein axonemal heavy chain 5)
- EMP1 (epithelial membrane protein 1)
- LMNA (lamin A/C)
- UGDH (UDP-glucose 6-dehydrogenase)
- SLC38A2 (solute carrier family 38 member 2)
- RPS23 (ribosomal protein S23)
- IMMP2L (inner mitochondrial membrane peptidase subunit 2)
- SLC35F3 (solute carrier family 35 member F3)
- MRPS6 (mitochondrial ribosomal protein S6)
- PGK1 (phosphoglycerate kinase 1)
- SOX4 (SRY-box transcription factor 4)
- EXT1 (exostosin glycosyltransferase 1)
- RPL8 (ribosomal protein L8)
- TRIO (trio Rho guanine nucleotide exchange factor)
- RPS27A (ribosomal protein S27a)
- TENM4 (teneurin transmembrane protein 4)
- PDIA4 (protein disulfide isomerase family A member 4)
- ASH1L (ASH1 like histone lysine methyltransferase)
- ERO1A (endoplasmic reticulum oxidoreductase 1 alpha)
- CADM1 (cell adhesion molecule 1)
- CD63 (CD63 molecule)
- ARF1 (ARF GTPase 1)
- SDC4 (syndecan 4)
- ATF3 (activating transcription factor 3)
- BICD1 (BICD cargo adaptor 1)
- TGFB1 (transforming growth factor beta 1)
- RPL31 (ribosomal protein L31)
- GNB1 (G protein subunit beta 1)
- CCDC138 (coiled-coil domain containing 138)
- GRB10 (growth factor receptor bound protein 10)
- COLEC11 (collectin subfamily member 11)
- RPS15 (ribosomal protein S15)
- P4HA2 (prolyl 4-hydroxylase subunit alpha 2)
- EIF4A1 (eukaryotic translation initiation factor 4A1)
- HSPH1 (heat shock protein family H (Hsp110) member 1)
- RPL12 (ribosomal protein L12)
- TBCA (tubulin folding cofactor A)
- PRH1 (proline rich protein HaeIII subfamily 1)
- CALM2 (calmodulin 2)

Set: Tetracycline (hydrochloride)_SW 900
Tetracycline (hydrochloride) perturbation in SW 900 cell line (Tahoe Therapeutics)
